Lamotrigine-26 mg/kg in CMC-Rat-Kidney-1d
Rattus norvegicus, Enrichr library DrugMatrix

Set type: genes differentially expressed in rat or human cells and tissues after a compound
Resource: https://ntp.niehs.nih.gov/drugmatrix/

Up-regulated or higher (283):
Cnpy3, Hrg, Cuta, Ptpa, Bcr, Fbp1, Rhoc, Rps17, Cndp1, Slc25a25, Ndel1, Gamt, Banf1, Pmm2, Ppp4r3a, Pecr, Cryz, Slc4a4, Hacl1, Usp2, Mag, Inmt, Avpr2, Mtarc2, Igfbp3,
Nedd4, Dpp7, Crym, Gatm, Nr1h4, Kcnt1, Atp1b1, Retsat, Klf9, Ndufb8, Rnf181, Eci3, Prdx1, Gclc, Plbd2, Mgp, Spats2, Rdh16, Tns1, Rai14, Sat2, Klf7, Nsmaf, Cpt1a, Rin2,
Cul3, Brd2, Mtdh, Copg1, Zbtb7a, Tmem256, S100b, Lrpap1, Acat1, Igsf11, Sptbn1, Psmd4, Psmb7, Ipmk, Cpne3, Btbd2, Glod5, Hand1, Ctdsp1, Slc22a2, Acaa2, Thnsl2, Kcna2, Acp2, C1qbp,
C20h6orf136, Hadh, Cyp2c11, Araf, Pcbp4, Fuca1, Isg20l1, Agxt2, Lrp6, Chd1l, Galnt2, Gsta2, C18h18orf32, Dusp2, Vapb, Dusp7, Rps3a, Chd4, Pcbp1, Col6a3, Agpat1, Acsm2, Qki, Hspbap1, Dlc1,
Btf3, Gstt3, Adora3, Baat, Cpeb4, Acadvl, Prelid1, Pah, Nat8f3, Emc3, Abcc4, Nptxr, Dcxr, Echdc2, Id1, Haao, Ddx6, Adprs, Glmp, Glul, Msrb1, Pth2r, Grhpr, Anpep, Tsc22d1,
Plpp3, LOC103690178, Stat3, C13h1orf115, Mrpl16, Gadd45a, Sgta, Slc25a30, Ndufs7, Ctsd, Rnf10, Akr7a3, Tsku, Hmga2, Gstm1, Gsta3, Ptprj, Slc6a18, Kmt2b, P4hb, Ctsl, Thada, Ggh, Wbp2, Add3, Atp6v0b,
Mecp2, Mrps25, Cisd2, Espn, Tmem134, Cavin3, Mpp1, Gipc2, Psmd13, Creg1, Atrnl1, Tmem252, Psat1, Prkra, Papss1, Ugdh, Hfe, Med1, Tubb4b, Clcn1, Ndufs2, Slc25a45, Pxmp4, Pyroxd2, LOC302085,
Tmcc2, Nlgn2, Mrps12, Agtrap, Tsc22d4, Ntmt1, Gucy1b2, Ddc, UGT1A6, Hspa8, Slc2a5, Khk, Aifm1, Psmd11, Id2, Cmbl, Bdh2, Hpn, Csde1, Pts, Mgll, Src, Acy1, Rarres2, Folr1,
Trappc1, Hipk1, Pck1, Hadhb, Pbld1, Ephx2, Vps25, Tmem51, Rbbp7, Gldc, Cxcl12, Degs1, Ltap1, Per1, Kti12, Vps51, Ywhah, Dus1l, Mbd3, Iah1, Popdc2, Smad5, Grn, Atp5f1d, Abcb10,
Hspa5, Crb3, Ghdc, Bach1, Smagp, Cisd1, Crat, Chst10, Atp2b1, Nrep, Sar1b, Slc17a5, Ciapin1, Abhd14b, Mmp2, Sert1, Ltbp4, Prph, Cpd, Inhbe, Ednrb, Aadat, Sdhb, Gnb1, Rps11,
Tmlhe, Tob2, Slc22a18, Mif, Tmem205, Slc25a3, Cp, Fbln5, Ptpn23, Fxyd2, Pdlim5, Scn4a, Gda, Pttg1ip, Wdfy1, Fkbp5, Herpud1, Adipor2, Pgap6, Tff3, Vamp2, Ubl4a, Eps8, Plac8, Slc38a2,
Shmt2, Rapgef5, Lgals3bp, Fth1, Cdc42, Palm2akap2, Coa5

Down-regulated or lower (317):
Abhd17c, Acaa1b, Acadl, Acads, Acp5, Acsl3, Acss2, Adi1, Adss2, Ahcy, Ak2, Ak3, Akr1b1, Aldh6a1, Ammecr1l, Ankrd10, Ankrd13c, Ap2m1, Apoo, Arf4, Arf5, Arl2bp, Arl6ip5, Arl8b, Aspa,
Asrgl1, Atg12, Atp5f1a, Atp5mc1, Atp5mc2, Atp5mf, Atp5pb, Atp5po, Atp6ap2, Atp6v1f, Babam2, Bckdhb, Bend5, Bkgd, Bpnt1, Btbd1, C10h5orf15, C17h6orf62-ps1, Calb1, Calm2, Camk2n1, Canx, Ccni, Cd74, Cdc50a,
Cdh1, Cdo1, Cept1, Chmp5, Chpt1, Clcnka, Clpx, Clta, Cltc, Cltrn, Comt, Cops2, Cox14, Cox5a, Cox7b, Cpq, Cr1l, Cs, Ctnnal1, Ctsh, Cubn, Cycs, Cyp2e1, Dao, Dcn,
Defb1, Depp1, Dhrs1, Dhtkd1, Dio1, Dnaja2, Dpp4, Dstn, Dynll1, Dynlt3, Echdc1, Echs1, Eef1b2, Efr3a, Egf, Ehhadh, Ei24, Eif4g2, Enpep, Ermp1, Esd, Ezr, Faap24, Fahd1, Fahd2a,
Fam107b, Fam20c, Fos, G6pc1, Galnt11, Gars1, Gbe1, Gclm, Gpx3, Gstp1, H1f0, Hao2, Hbp1, Hexa, HIAT1, Hibadh, Hnmt, Hnrnpk, Hprt1, Hsbp1, Hsd11b2, Hspa4, Hspe1, Ibsp, Igfbp5,
Ints14, Irak2, Irf2bpl, Itgb1, Itm2c, Jade1, Kank1, Kdelr1, Kdelr2, Kiaa1191, Klc1, L3hypdh, Lactb2, Lage3, Lamp1, Lamtor2, Ldha, Ldhal1, Lmbrd1, LOC100910973, LOC690109, Lrp2, Lsm14a, Lyplal1, Macroh2a1,
Mal2, Map4k3, Mccc1, Mgat3, Mpc1, Mpnd, Mrfap1, Mrpl17, Mrpl52, Msh2, Msl3, Mtmr6, Nap1l4, Ndrg1, Ndufa5, Ndufb10, Ndufb5, Ndufv2, Nedd4l, Nedd8, Nek7, Nfe2l2, Nme2, Nnt, Nomo1,
Npc2, Nr0b2, Nr2f6, Nudt4, Nudt7, Odc1, Osbpl9, Osgin1, Ostf1, Pccb, Pcolce, Pdcd6ip, Pdia3, Pdrg1, Pfdn5, Pgam1, Pgk1, Pgrmc1, Phb2, Pklr, Plau, Plpbp, Pls3, Pnrc1, Pnrc2,
Pole4, Pon2, Ppfibp1, Ppm1b, Ppp1cb, Ppp1r18, Ppp2cb, Prodh2, Psmb3, Psmc1, Ptger3, PTHR1, Ptpn11, Rab29, Rack1, Ran, Ranbp1, Rbbp6, Rbis, Rbm39, Rbp1, Rfk, RGD1561181, RGD1564906, Rheb,
Rhoa, Rida, Rnasek, Rnps1, Rpl10, Rpl10a, Rpl21, Rpl23, Rpl29, Rpl32, Rpl39, Rps10, Rps19, Rps20, Rps6, Rps8, Rpsa, Rrp7a, S100a16, S100a4, Samm50, Sdcbp, Sec31a, Selenof, Selenop,
Sephs2, Serp1, Skap2, Slc16a1, Slc25a36, Slc31a2, Slc35b3, Slc39a8, Slc44a4, Slc7a12, Snrnp27, Snrpel1, Snx2, Sod1, Sod2, Sostdc1, Sparc, Spp1, Sptlc1, Srrm2, Srsf11, Srsf5, Stmn1, Stx7, Sub1,
Swi5, Sypl1, Tacr1, Tagln2, Tcp1, Tgm2, Tgoln2, Thap4, Tln2, Tm9sf2, Tmed2, Tmed9, Tmem183a, Tmem223, Tmem65, Tmpo, Tnfsf12, Tpt1, Tram1, Tsen34, Tspan3, Txn1, Txndc15, Txnip, Ube2z,
Ucp1, Ugp2, Umod, Uqcrc2, Uqcrh, Urod, Uso1, Vdac2, Vdac3, Wdr13, Wls, Wsb2, Zfand6, Zfp36, Zfp36l1, Zfp36l2, Zfx
